Rifapentine-75 mg/kg in Corn Oil-Rat-Kidney-5d
Rattus norvegicus, Enrichr library DrugMatrix

Set type: genes differentially expressed in rat or human cells and tissues after a compound
Resource: https://ntp.niehs.nih.gov/drugmatrix/

Up-regulated or higher (344):
Galnt11, Psmb10, Arpc1a, Chrac1, Gstp1, Chchd4, Exosc4, Cdipt, Nop53, Ndufa5, Ier2, Fxyd2, Npc2, Tsen15, Slc22a1, Ldhd, Pacc1, Txn1, Nsa2, Mrpl32, Mrpl21, Pop5, Atp5mc3, Atp5mf, Lypla1,
Acp2, Mpc1, Dram2, Calml4, Tst, Slc22a12, Grpel1, Rps20, Pdzd11, Ldhb, Rnaset2, Fuca1, Osgin1, Washc3, Hspa5, Lmbrd1, Acsm2, Nit1, Ppa1, Apoe, Parp16, Fam120a, Psmc4, Cul3, Tsc22d1,
Acadl, Sccpdh, Ivd, Vps29, Urod, Zfp36l1, Emc2, Hexa, Eef2, Nap1l4, Ggh, Selenbp1, Rida, Acaa1b, Trap1, Rpsa, Msrb1, Pbld1, Scoc, Bend5, Gbe1, Mterf4, Acta2, Rpp25, Tpd52l2,
Uqcrc2, Araf, Mrps14, Eef1b2, Nubp1, Gpx3, Igfbp2, Yrdc, Ndufa10l1, Ubxn6, Cmbl, Psme2, Mrpl45, Ran, Psma5, Akr1a1, Rps19, Rmi1, Slc4a2, Psph, Atp5mc1, Gadd45gip1, Bola1, Mrpl16, Lamtor2,
Wdr11, Psme1, Macrod1, Cyp26b1, Txndc15, Psma4, Med21, Immt, Serf2, Cox7b, Cbr4, Ltap1, Itpa, Pxmp2, Cmtr1, Actl6a, Mtarc2, Tpcn1, Rab5if, Atp6v1f, Camk2n1, Bud31, Mrpl41, Tmem223, Tmem50a,
Eif2s2, Cox7a2l, Yipf1, Fos, Gsta3, Eif2s1, Rps17, Rps11, Cidea, Sar1b, Acads, Clk4, Atp6v1h, Uqcc2, Rpl21, Rpl32, Ezr, Dynll2, Nsun2, Slc35b3, Uap1l1, Asb8, Afg1l, Rpl39, Smad5,
Cwc27, Gc, Ubl3, Tgm2, Gal, Inmt, Rab17, Bdh2, Atp5po, Kmo, Fmc1, Rhoc, Tmem14c, Mrps23, Plpp2, Lias, Trir, Ddx1, RGD1561181, Uxt, Use1, Mrpl30, Rab11a, Fam98a, Sdf4,
Hprt1, Ndufa3, LOC690109, Ctsh, Psma6, Selenoh, Krt7, Cox14, Ctnnbl1, Coprs, Ndufb8, Hmgn1, Rps10, Commd8, Odc1, Hspe1, Thnsl2, Mgmt, Pdcd6ip, Babam2, Naxd, Slc19a1, Gprc5c, Gnmt, Arl1,
Bckdhb, Txndc12, Mrpl9, Habp4, Churc1, Dnaja2, Cltrn, Clcc1, Mrpl28, Ndufb7, Rbp1, Lactb2, Naxe, Btf3, Echdc2, Cops4, Cope, Kifc1, Bsg, Timm8a1, Nr1h3, Anxa1, Dgkg, Psmd6, Ugp2,
Ccdc22, Rnase4, Psmb4, Mrps7, Ibsp, Retsat, Psmc2, Snrnp27, Mrpl27, RGD1565157, Depp1, Ciao2a, Rpl10, Gemin6, Rps6, Nit2, Dnpep, Rangrf, RGD1563521, Cela1, Akr7a3, Pdcd2, Prxl2b, St3gal6, Timm10,
S100a16, Ephx2, Rufy1, Dnajc15, Rnls, Sat2, Mrpl15, Cops9, Mcrip2, Tff3, Dph3, Rpl10a, Purb, Fahd2a, Atp6v1c1, Atp5pb, Selenow, Dpp7, C18h18orf32, Mrpl11, Pgcka1, Echdc1, Kmt2b, Grhpr, Mybpc2,
Psmb3, Prodh2, Commd6, Nudt16l1, Samm50, Rpl35a, Rtcb, Skic8, Pfdn5, Lage3, Amfr, Ptcd3, Usp3, Atp5f1d, Ucp1, Mrps33, Psmd12, Selenof, Espn, Nme2, Stt3b, PTHR1, Rpl23, Cdc50a, Rpl12,
Slc7a12, Wfdc2, Defb1, Trappc6a, Kdelr1, Cstb, Tardbp, Tbca, Htra1, Spp2, Rarres2, Rbis, Mdh2, Gsta2, Nedd8, Psmb7, Fbl, Rpl6, Dnlz, Cdhr5, Atp5f1c, Pfdn1, Glyatl2, Rps15, Cox19,
Sdf2l1, Sub1, Rps3a, Dohh, Slc66a2, Ndufb5, Xylb, Kgd4, Wdr18, Decr1, Retreg1, Cotl1, Pitpnb, Ncbp1, Acaa2, Btg2, Clns1a, Tmem256, Fuom

Down-regulated or lower (256):
Maf, Rab11b, Ptpro, Sostdc1, Phb2, Igfbp3, Epcam, Ddx27, Calb1, Stat3, G0s2, Slc6a18, Cyp4a8, Scrn2, Mif, Pyroxd2, Ddx6, Dennd5a, Bex3, Wsb2, Map3k12, Gss, Arf4, Sypl1, Acsl4,
Ppp2r1b, Sod1, Thada, Acy1, Papss1, LOC302085, Rrp7a, Atp1b1, Acox1, Col4a1, Cd74, Cd63, Aldh6a1, Cox5a, Gldc, Cpeb4, Nat8f3, Kcna2, Cndp1, Rnasek, Hspa8, Pabir1, Cyb5b, Cryz, Mag,
Nme3, Nomo1, Stradb, Etnk1, Atp6v0e2, Nherf1, Ndufb11, Pgam1, Slc22a2, Slc22a5, Anxa5, Agxt2, Snw1, Folr1, Cyb5a, Cdh1, Itgb1, Slc25a3, Pts, Egf, Tmem252, Nptxr, Spp1, Fat1, Pcbp1,
Agrn, Enpep, Tpt1, Gclm, LOC103690178, Canx, Eif4g2, Fth1, Ppfibp1, C1qbp, Atp6ap2, Adora3, Igfbp5, Slc38a2, Commd9, Pgap6, Cpt1a, Slc7a7, Cltc, Cisd1, Atp5f1a, Apcs, Dusp2, Sert1, Inhbe,
LOC120102456, Bcap31, Bkgd, Dpp4, Cyp2e1, P4hb, Pah, Gclc, Hacl1, Sdhd, Ttyh3, Apeh, Slc7a9, Tpm4, Nrep, Slco1a1, Dapk1, Rraga, Tomm22, Popdc2, Slc4a4, Pnpla2, Lamp2, Dio1, Lamtor1,
Acadm, Pttg1ip, Psma1, Calm3, Hrg, Hnrnpk, Dynll1, Lypla2, Fem1b, Rab29, Vps51, Dstn, Adh1c, Atp6v1a, Ctsd, Cth, Gabarap, Gatm, Adss2, Nipsnap1, Ndrg1, Mgst1, Prkar2a, Tacr1, Lsm10,
Tspan3, Cpq, Clp1, Vmp1, Ammecr1l, Nr1h4, Id3, Sult1c2a, Spred2, Dlat, Nlgn2, Itm2c, Prdx1, Smim14, Ppp1cc, Col4a5, Hnmt, Hk1, Degs1, Hmga2, Rfk, Mrps5, Cfl1, Cdc42, Gnb1,
Ppp1cb, Ndel1, Fbp1, Snx3, Gstt3, Rmnd5a, Ctbp1, Anp32e, Slc27a2, Hao2, Umod, Sumo3, Fh, Tcp1, Cycs, Pecr, Slc16a1, Rin2, Pnp, Ivns1abp, Hipk1, Adamts1, Mgp, Slc3a1, Abhd14b,
Txnip, Serp1, Herpud1, G6pc1, Plekhb2, Wls, Hoga1, Tsen34, Rps8, Anpep, Dusp7, Aadat, Rheb, Tuba1b, Hadhb, Atp5mc2, Clcn1, Ddc, Chd4, Selenop, Atp1b3, Ndufb10, Golga7, C17h6orf62-ps1, Ak4,
Psmc5, Smagp, Tjp1, Sdcbp, Glod5, Fmo3, Fmo1, Baat, Egln1, Glmp, Dmgdh, Glul, Pgrmc1, Slc22a18, Nedd4, Sptbn1, Banf1, Pnrc1, Pck1, Stard7, Arid2, Bzw1, Hand1, RT1-Da, Fhl1,
Jun, Tmlhe, Mgat3, Mrfap1, Klf9, Cubn
